# SPTAN1

Organism: Homo sapiens
Source: Harmonizome dataset LINCS L1000 CMAP CRISPR Knockout Consensus Signatures
Set type: gene perturbation
Association: gene-gene associations by differential expression of gene A following perturbation of gene B
Measurement: gene expression by L1000 assay

spectrin, alpha, non-erythrocytic 1. Spectrins are a family of filamentous cytoskeletal proteins that function as essential scaffold proteins that stabilize the plasma membrane and organize intracellular organelles. Spectrins are composed of alpha and beta dimers that associate to form tetramers linked in a head-to-head arrangement. This gene encodes an alpha spectrin that is specifically expressed in nonerythrocytic cells. The encoded protein has been implicated in other cellular functions including DNA repair and cell cycle regulation. Mutations in this gene are the cause of early infantile epileptic encephalopathy-5. Alternate splicing results in multiple transcript variants.[provided by RefSeq, Sep 2010] (NCBI Entrez Gene Database, 6709)

Increased expression (250):
MAP7, KRT14, KRT17, SCGB2A2, CD9, SCGB1D2, PROM1, GADD45A, IPO13, AREG, EPCAM, CRYAB, SCGB2A1, EGR1, CHAC1, HSPA1A, CA2, CDH1, TFRC, CXCL14, ZBED2, HSPA2, SLC38A1, TACSTD2, ATF3,
FST, YBX3, PEG10, AMDHD2, CSRP2, MBL2, CEACAM1, KLK10, KLK11, PERP, SUGCT, STC2, ANGPTL4, CXCL1, TNNT1, GAL, GALNT3, S100A2, MYB, DSP, RCAN1, HTRA1, CLDN3, SPATS2L, GUCY1A1,
TMEM176A, RIDA, AOC1, BBOX1, ESRP1, IL6R, KLF6, H2BC5, DNMT3A, MMP9, TCL1A, EFHD1, EMP1, TMPRSS4, TIMM22, PKP2, SERPINB5, FUT1, RRAGD, PODXL, HOXC10, RFTN1, RGCC, GEM, CHI3L1,
SH3BGR, TMEM176B, HOXC6, PHLDA2, CXCL13, CTSZ, JUP, KRT5, ASPA, ANTXR1, PMAIP1, CXCL9, HSPB1, IL1B, POLG2, INHBA, FOLR1, PTP4A1, MREG, IFIT1, DKFZP586I1420, PTHLH, CD44, TAP1, CRABP2,
FTH1, DNAJA1, KRT19, GABRP, YRDC, IFRD1, FOXD1, PDE4DIP, AK1, ATP6V1C1, FRS2, PLK2, TFPI2, IRF7, KRT23, H1-2, CCN3, TRIP6, ZNF165, FAM30A, GULP1, INPP4B, ICA1, PTK2B, SH3YL1,
TYMS, PLA2G4C, KLK7, GALNT14, GAPDH, VCAM1, ACTA2, FOXG1, TPM4, TFF3, AKAP9, HSPE1, DNAJC2, COMP, PDCD6, RHCG, SFRP4, CLTB, CST6, SLC27A6, BCAT2, TMEM243, KLK6, PRSS23, CALB1,
TNFAIP6, VTCN1, NOL3, MLF1, CDC42, ISG15, CAPN3, RGS16, NPM3, HLA-C, NDRG1, KLK5, SGCE, SLC25A13, PXDN, TSPAN12, SEM1, SOX9, MYO1B, POSTN, MED21, NSA2, HSPA4L, KRT6A, ESR1,
VPREB1, P2RX5, FLT3, ANGPT2, SPR, HSPH1, OSBPL1A, PFKFB3, LRRC17, CLDN7, PLPP2, GADD45B, GNA11, RND3, PPL, MFGE8, ERG, KRT16, FEZ2, IL17RB, NEU1, TAF9, LRRC15, ACTA1, ATP6V1B1,
ACOT13, CD58, CXCL3, OSBPL3, BTG1, ABCG1, KCNK5, RGS19, CTSV, AGAP1, IER5, CXCR4, XIC, WASL, RALA, DUSP14, GRB14, BRD2, TPD52L1, ESM1, SYT1, HIRA, ALAS1, ZIC1, LIF,
BTF3P11, PTK2, PIK3CA, CEL, MMP10, DBF4, AP1S1, MYC, ATP5F1E, EGR3, MFSD12, CXCL2, HMGN3, PFDN6, MICA, KRT6B, IFI27, HPN, BAX, PPP4R3A, ZNF83, NXN, TPPP3, CTBP2, DYRK3

Decreased expression (249):
ID1, LYZ, PLA2G2A, KIF2C, TBX3, ALDH1A1, CES1, ALCAM, EIF5A, PRKCA, NTS, PBX1, CD40, APLP2, MARCKS, NID1, GATA2, CTSS, AKR1B10, GPX2, MEIS2, WNT5A, COLEC12, VCAN, ALDH2,
SRGN, CFD, FEZ1, DCXR, MMD, CD36, C7, KYNU, VWF, IARS2, TMEM100, NCAM1, HPGD, NACC2, BEX1, CD93, MDFIC, DPYD, ID4, HYOU1, C1R, PGC, ADGRL2, PF4, SRPX,
ARHGAP6, DUOX2, DPYSL3, CYBB, ZEB1, VPS72, TMEM255A, PRKACB, RASSF2, LAMA4, TGM2, RPS4Y1, PDZD2, SCGB1A1, HBB, TMSB15A, MTMR11, CSGALNACT1, FCER1G, CTSE, HGSNAT, DMBT1, QKI, LGALS1, ITGB3,
SFRP1, FHL1, CASP10, TM9SF3, CSF2RB, MBD1, SRC, TCEAL2, LAPTM5, TNFAIP8, SULT1A1, F3, CBR3, PCGF2, MX2, IFI30, FCGBP, ALDOC, AKAP12, SLC4A4, SEMA3C, P4HB, ATP10B, CHRDL1, DMD,
TMT1A, FGR, RARRES1, ZCCHC24, SUCLG2, PLBD1, KIF5C, ROBO1, MT1M, ANXA10, NLRP2, TLE4, NR1D2, GATM, LEPR, DHRS2, PRKDC, CD1D, SORBS1, PPP3CA, FLRT3, APOL1, ICAM2, CD163, PBX3,
NDN, SOBP, ODAM, TYROBP, S100P, NLGN4X, SRSF1, KAT2B, SMAD6, ABLIM1, TNFSF10, LST1, PTGIS, CTSB, COL6A1, BAG3, TSPAN7, NOTCH2, MAOA, SLC16A1, HUWE1, PGD, MSANTD2, SYNE2, NELL1,
IDE, NOVA1, SFTPC, ABCA8, IFI16, HELLS, EXTL2, MOXD1, ACP3, LGALS13, CRYBG3, PIP4K2B, CST3, ANXA5, LAGE3, ALDH1A2, SLC18A1, GPD1L, MUC5AC, GPRASP1, PITX3, CENPF, CCL5, CD86, NSMAF,
TAL1, PER3, ZMIZ1, EPHB2, SLC25A37, PTCH1, TRPM4, FRY, ABCC4, CD302, NBEA, SERPINE2, NPRL2, IL1R1, BMPR1A, GLG1, BCHE, SLC19A1, TNFRSF1B, PCNT, PLPP3, TNFAIP2, SIDT2, APOB, CETN2,
FASN, ARHGEF40, ALDH3A1, ICMT, STT3A, MSLN, APOC2, SLC7A7, C1S, ADIRF, NDNF, MAGED2, FLOT2, ABHD2, SERPINB6, EIF2AK2, IGF1, FLNA, CEP57, CD300A, TGFBR3, SPARC, FANCA, UBL4A, TMEM164,
PCSK5, CPS1, CDC42EP4, RXRA, AOC3, DHRS3, COL4A5, HSD17B4, MT1E, SELENOW, MYH10, TM4SF4, PRMT1, CMPK1, NIPSNAP2, FCGR2A, GANAB, ITPR3, KDM5D, DNAJA3, ARID4A, DIAPH2, ELOVL6, LYVE1

Link: https://ncbi.nlm.nih.gov/gene/6709
